# BRMS1 siRNA 48 hrs GSE53668 mcf7:292

Organism: Homo sapiens
Source: Enrichr library MCF7 Perturbations from GEO
Set type: genes differentially expressed in MCF7 cells after a perturbation
Resource: http://www.ncbi.nlm.nih.gov/geo/

Up-regulated or higher (223):
MZT2A, ALDOA, RPL41, RPS16, CDCA3, EEF1A1, MT-ATP6, EEF1A1P9, RPS29, SNRPD2, RPL18, SF3B5, COX6A1, LRR1, ATP5F1E, ANAPC11, RPL17, MT-CO1, RPS27A, RBX1, RPS26, LGALS1, PRDX4, PTTG1, ATP6V0B,
PCNA, CCT3, RPS3A, MT1HL1, SNRPG, CKS2, PSMA4, TOMM5, TMA7, GNPNAT1, POP5, C12orf57, UBA52, PGAM1, TRIP13, GNG5, ACBD5, IMP3, UBE2C, TMEM64, PHF19, POLR2I, ATP5ME, TSPAN13, RPL39,
PPIF, RPS7, UGCG, SERPINH1, EMP2, CDH1, GSTO1, KLF10, CCNA2, H2BC12, H2AX, NICOL1, RRM2, PSMB6, CDKN1B, PRMT6, TYMS, H4C3, BOLA2, MT-ND3, RPL27, SRM, LAMTOR1, EIF1AX, XBP1,
B2M, TPT1, TMEM106C, HMGN2, H3-3B, PFDN4, MELK, DNLZ, CMC1, LMNB1, RUMY4, UGDH, RPS13, ACTG1, UBB, CEP15, PTMAP5, UCP2, SACK1D, FTH1P5, ARPC3, SNRPE, ANP32B, HNRNPA3, ANLN,
ATP5MJ, HSPA8, PTMA, RPL36A, C12orf75, EBNA1BP2, PCBP1, TFF1, MRPL36, DYNC2I2, TUBB, RPL24, ZNF367, ATP5MC3, CDK4, PLP2, DCAF6, PDZD11, PSMG2, NCKAP1, SAPCD2, MT-CO2, CBX1, ECHS1, RPL32,
DHCR24, PPP1CC, COPS3, RPL30, RPL26, TMPO, OAZ1, RPS20, NUCKS1, MYL6, DYNLL1, CCNG1, USP32P2, FAU, SPC25, CCNB1, HMGB3P1, TUBB4B, RPL23A, PRR13, RNASEH2A, MORF4L1, GMNN, SKA2, MT-ND4,
TRMT112, NPTN, H3P6, ELOVL7, UBR7, RPS15, WBP11, RPL12, MAL2, RPS2, COX7A2, DENND6A, DCPH1, CDC20, NAA38, RPS5, ERP29, PAPSS2, TMSB4X, TPBG, TBC1D9, CSTB, TMEM14A, MRFAP1, ARL6IP1,
PCLAF, PFN1, RPA3, RPL38, PRC1, PBK, STRA13, GAPDH, WDR82, LSM5, GINS1, RPLP0P6, AURKA, PRR11, SGK3, TOB1, SMNDC1, RPS11, NDUFAB1, PTGES3, TOMM6, GPX4, RHPN2, ALYREF, H2AZ1,
UBE2S, NQO1, RPL5, LAPTM4A, RPS25, CA2, H1-2, SURF1, NDUFS5, MRPS21, RPS9, DUT, TUBA1B, SRP9, HINT1, UBC, TPD52L1, ISOC1, MIR1244-3, UNG, RPS18, RPS15A, CDT1

Down-regulated or lower (377):
ACSL3, ACTR2, ACTR3, ADAR, AGR2, AHSA1, AK3, AMZ2, ANAPC16, ANXA2, ANXA2P2, AP3S1, APPBP2, AQP3, ARL8B, ARPC1A, ARPC1B, ARPC2, ATF4, ATOSA, ATP5F1B, ATP5PB, ATP6V0D1, BAZ1A, BCAS3,
BEX3, BLOC1S2, BMI1, BOD1, BRD2, BRIP1, BRK1, BRMS1, BZW1, C19orf53, C6orf62, CALM2, CAP1, CAPNS1, CAPZA2, CAPZB, CCDC47, CCNC, CCT2, CD59, CD81, CDC26, CDC42SE1, CDIPT, CDK7,
CDKN1A, CEBPB, CEBPZ, CFL1, CHMP2B, CHMP5, CHURC1, CLDN7, COA4, COPB1, COPZ1, COX8A, CSDE1, CSNK2B, CSRP1, CTSH, CTSL, CUTA, DAD1, DAP3, DAZAP2, DDIT4, DDX21, DECR1, DHX36,
DHX40, DKK1, DNAJA1, DNAJB11, DPM1, DSP, DYNC1I2, DYNLT1, EAPP, EDF1, EEF1A2, EEF1B2, EEIG2, EFR3A, EI24, EID1, EIF2S2, EIF3E, EIF3H, EIF3M, EIF4A3, ELF1, EMC2, ENOPH1, EPB41L4A-AS1,
EPCAM, ERRFI1, ETF1, ETFA, FUCA2, GADD45A, GARS1, GAS5, GDF15, GDI2, GGCT, GHITM, GLO1, GNAI3, GNG10, GNL3, GOLGA5, GPR160, GPRC5A, GSKIP, GSTM3, GTF2IP1, H2AC19, H2BC5, HADHB,
HAT1, HIF1A, HMGB2, HNRNPA1, HNRNPA1L2, HNRNPAB, HSP90AB1, HSP90B1, HSPA1A, HSPA1B, HSPB1, ID1, ID2, ID3, IDI1, IER3, IFRD1, INTS2, IQGAP1, IRAK1, ISCU, ISG15, ITGAV, ITGB1, ITM2B,
JTB, JUP, KARS1, KIF5B, KRT10, KRT8, KRT80, KTN1, LAPTM4B, LINC00052, LOXL1, LSM1, LTA4H, LXN, M6PR, MALAT1, MAN2A1, MANSC1, MAP1LC3B, MAPK6, MARCKSL1, MBD4, MED13, METTL5, MFSD1,
MICU2, MKNK2, MLF2, MLPH, MMADHC, MOB4, MRPL32, MRPL33, MRPL42, MRPL49, MT-ND2, MTIF2, MYL12A, MYL12B, MYO1B, MYO6, MYOF, NACA, NACA4P, NAE1, NARS1, NBPF10, NBPF11, NBPF14, NBPF15,
NBPF9, NCK2, NCOA3, NDUFA12, NDUFA5, NDUFB3, NDUFB9, NDUFS3, NEAT1, NET1, NIPSNAP2, NMD3, NME1, NOLC1, NOP58, NORAD, NPIPB5, NRCAM, NRIP1, NSA2, OAT, OCIAD2, OSTC, PALLD, PBDC1,
PDCD10, PDHB, PFN2, PIGY, PLOD2, PMEPA1, PNPO, PNRC1, POMP, PPA1, PPIG, PPM1D, PPP2CA, PRKCI, PRPF40A, PSAP, PSMA1, PSMB4, PSMC1, PSMD1, PSMD2, PSME1, PTPRK, PTTG1IP, RAB13,
RAB31, RAB5A, RAB9A, RACK1, RAD51C, RAP1B, RASEF, RBBP7, RBBP8, REEP5, RLIM, RNASEK, RND3, RPF2, RPL13AP6, RPL28, RPL36AL, RPL6, RPLP0, RPN2, RPS14P3, RPS27L, RPS4X, RSL24D1, RTN4,
RTRAF, S100A10, S100A11, S100A14, S100A16, S100P, SAT1, SDC4, SEC11A, SEC13, SEC61B, SEM1, SEMA3C, SEPHS2, SERINC3, SERINC5, SETD7, SLC19A2, SLC25A3, SLC25A6, SLC27A6, SLC35A1, SLC39A6, SLC6A14, SMARCD2,
SMS, SNHG8, SNRPB2, SNX5, SOD1, SOX4, SPCS1, SRI, SRP14, SRP19, SRSF9, SSB, STARD7, STAU1, SUCO, SULF2, SUMO2, SYAP1, SYPL1, SYTL2, TAGLN2, TATDN1, TAX1BP1, TBCA, TCEAL1,
TCEAL4, TDG, TDP2, THOC2, TIGAR, TIMP1, TIMP3, TMEM123, TMEM126A, TMEM203, TMEM258, TMSB10, TNFRSF12A, TOM1L1, TOP1, TOP2B, TPD52, TPR, TRIM33, TSLIG1, TTC3, TUBA1A, TUBG1, TUFT1, TXNDC12,
UBE2E1, UBE2E3, UBE2Q2, UBL3, UBXN4, UCHL3, UQCR10, UQCRB, UQCRC2, UQCRH, VAMP8, VPS25, YPEL5, YWHAB, YWHAG, YWHAZ, ZC3H11A, ZC3H15, ZCRB1, ZDHHC20, ZFAND1, ZFAS1, ZNF146, ZNF217, ZNF410,
ZNF706, ZNG1F

Study: GSE53668
